Organism: Homo sapiens
Source: Enrichr library LINCS L1000 Chem Pert
Set type: genes differentially expressed after treatment with a drug or compound
Resource: https://clue.io/

Up-regulated or higher (46):
ABCC6 ABCC8 ADAM28 ADH5 ALDOB ANKRD12 AP3D1 ASRGL1 AVEN BMP15 C2CD5 C5 CBLL1 CCNC CD4 CD81 CDADC1 CDC45 CDHR1 CFP CHML CLEC4A CREB3L1 CYB5B DHRS12
DPM3 EDA EIF3M ELOC EPOR FERMT2 FGA FXYD5 GRM8 LOXL1 ME2 NET1 NOL3 PPP1R17 PTK2B RASGRF1 SLC5A6 SNX6 TMED10 WDR26 WIPI1

Down-regulated or lower (54):
- RFC5 (replication factor C subunit 5)
- ABR (ABR activator of RhoGEF and GTPase)
- NRG1 (neuregulin 1)
- LAMB4 (laminin subunit beta 4)
- ABCA5 (ATP binding cassette subfamily A member 5)
- RAB11FIP2 (RAB11 family interacting protein 2)
- NALF1 (NALCN channel auxiliary factor 1)
- PVALB (parvalbumin)
- MELK (maternal embryonic leucine zipper kinase)
- ZNF821 (zinc finger protein 821)
- PIGH (phosphatidylinositol glycan anchor biosynthesis class H)
- AURKA (aurora kinase A)
- DPF2 (double PHD fingers 2)
- ID4 (inhibitor of DNA binding 4)
- AQP1 (aquaporin 1 (Colton blood group))
- EHD1 (EH domain containing 1)
- JPT2 (Jupiter microtubule associated homolog 2)
- ACTL7A (actin like 7A)
- XBP1 (X-box binding protein 1)
- PVR (PVR cell adhesion molecule)
- DTNA (dystrobrevin alpha)
- ATP1B1 (ATPase Na+/K+ transporting subunit beta 1)
- ATXN10 (ataxin 10)
- NRIP3 (nuclear receptor interacting protein 3)
- BHLHE40 (basic helix-loop-helix family member e40)
- RRP1B (ribosomal RNA processing 1B)
- HLA-DMA (major histocompatibility complex, class II, DM alpha)
- HLA-DRA (major histocompatibility complex, class II, DR alpha)
- LINC01565 (long independently transcribed non-coding RNA 1565)
- CA4 (carbonic anhydrase 4)
- CHMP6 (charged multivesicular body protein 6)
- AMACR (alpha-methylacyl-CoA racemase)
- IPO7 (importin 7)
- NRIP2 (nuclear receptor interacting protein 2)
- ARHGEF3 (Rho guanine nucleotide exchange factor 3)
- HDAC6 (histone deacetylase 6)
- HAVCR1 (hepatitis A virus cellular receptor 1)
- ITPK1 (inositol-tetrakisphosphate 1-kinase)
- FAM149B1 (family with sequence similarity 149 member B1)
- FAM153A (family with sequence similarity 153 member A)
- ABCA6 (ATP binding cassette subfamily A member 6)
- GNA15 (G protein subunit alpha 15)
- BDH2 (3-hydroxybutyrate dehydrogenase 2)
- KDM3A (lysine demethylase 3A)
- TAF6 (TATA-box binding protein associated factor 6)
- BCAR3 (BCAR3 adaptor protein, NSP family member)
- CARMIL1 (capping protein regulator and myosin 1 linker 1)
- SH3BP5 (SH3 domain binding protein 5)
- DYRK1B (dual specificity tyrosine phosphorylation regulated kinase 1B)
- B4GALT4 (beta-1,4-galactosyltransferase 4)
- NR2E3 (nuclear receptor subfamily 2 group E member 3)
- ARHGAP26 (Rho GTPase activating protein 26)
- IPO9 (importin 9)
- IDUA (alpha-L-iduronidase)

Gene list: CPC018 A549 6H-u0126-10.0
